proglumide-3861
Homo sapiens, Harmonizome dataset CMAP Signatures of Differentially Expressed Genes for Small Molecules

Set type: small molecule perturbation
Association: gene-small molecule associations by differential expression of gene following small molecule perturbation
Measurement: gene expression by microarray

Increased expression (100):
ADGRG1, BUB1, POM121, DST, NUP188, GTF2I, STAT1, TPP1, HDAC7, C3orf18, SLC16A3, NIPAL2, GHRHR, OGFR, HHIPL2, TIMP3, ESR1, RAC3, BRINP2, TNFRSF8, NPM3, KLHL25, SLC7A1, CDKN2A, ARSD,
CAMKK2, ZFYVE9, ORAI2, ADM2, RNF6, TAS2R1, MRPL41, SLC66A1, FAM174B, ACSBG2, PCDHGA3, PDAP1, ZNF639, RBBP9, COPA, UBOX5, MMP17, ICAM1, PIP5K1A, POPDC3, CACNA1D, JPT2, DAPK3, RBM5, OAS1,
VEGFA, LSS, HMGCS1, CDK14, CYP2A7, SORT1, PLCH1, UCN, GLYR1, IL17RC, TWF1, METTL16, HTATSF1, ST3GAL4, AKT2, RASGRF1, CUZD1, ALDH5A1, TMLHE, KMT2A, STX16, TRIM25, MARK1, LYL1, CFHR4,
MFSD6, FEZ1, VPS13B, WNT16, MMP14, ATRX, SPO11, GGA2, IFIT1, RUNX1, FUS, CAMSAP1, POU5F1B, MCL1, ITPR3, FAIM2, DENND6B, ATP11A, MEF2D, PTPN11, A4GALT, ACVR1B, MED16, ITGB6, ACBD4

Decreased expression (95):
DRC8, HEY2, EMCN, DNAH17, TMEM39B, ZNF286A, ZNF804A, FHOD1, TBC1D2, TNFRSF13B, ZNF358, SSR3, NDRG4, VIM, TLN1, DUSP9, SND1-IT1, DUSP2, MGRN1, FBXW4P1, PACS1, FLJ11710, AXIN1, SLC7A9, ELP6,
RALGPS2, FXYD5, TUBA4B, LHX1, NOCT, H4C3, DHRS3, ZBED1, PPP3R1, OSGIN1, AHNAK2, PPIP5K1, EPHB6, ETV6, EFNA3, ITPKB, THRAP3, DOC2A, KCTD7, DNM1, XYLT2, SLC43A1, CTNNB1, NDST2, MICAL1,
ZBTB22, TFF2, GNA14, H1-5, FGF4, ATP6V0A4, DGKE, B4GALNT1, SHB, WFDC2, FOXI1, AKR1B1, GLB1L, MRPL2, C4BPA, CORO7, NT5E, CEP72, ZNF446, GPT, NXPE3, DSCAM, ZDHHC14, PORCN, H4C4,
SKI, NRGN, ZNF74, TRDMT1, VPS9D1, MED15, EMID1, RPL10L, TUBA3C, ZNF41, FGD1, MYBBP1A, ANP32A-IT1, TET3, TNS2, IL22, ZNF862, GUSBP3, ANKH, INO80D
